# MCF7 MK-0752 1ΜM 24H

Organism: Homo sapiens
Source: Enrichr library Sciplex Drug Perturbation Signatures 2025
Set type: genes differentially expressed after treatment with a drug or compound
Resource: https://jaspar.elixir.no/

Up-regulated or higher (498):
AAK1, ABAT, ABCA12, ABHD12, ABHD17B, ACER2, ACTN4, ACTR3, ADAMTS9, AEBP2, AFTPH, AGPAT3, AGR2, AK3, AKAP9, AKT1S1, ALCAM, AMBRA1, ANXA9, ARF4, ARHGEF9, ARID2, ARL3, ARRB1, ATAD2B,
ATP13A3, ATP2B1, ATP8B1, ATRNL1, ATRX, ATXN2, ATXN7L3B, AVL9, B3GALNT1, BAG3, BARD1, BASP1, BAZ2B, BBS4, BCAS3, BCAS4, BCLAF1, BICD1, BLTP3A, BRAF, BRD10, BRD2, BRF1, BRIP1, BUD23,
CACNA1D, CALCR, CALM1, CALR, CALU, CAP1, CAPNS1, CBFA2T2, CCDC170, CCDC6, CCSER2, CCT5, CCT7, CDH18, CDK19, CDON, CDYL2, CELF1, CENPF, CEP192, CEP350, CERS2, CERS6, CHPT1, CKAP5,
CLCN4, CLDN7, CLSTN2, CLU, CMBL, CMTM6, CMYA5, CNOT8, COA1, COG5, COL21A1, COPS6, CPNE3, CRYBG1, CSAD, CSDE1, CSTB, CTNND2, CTPS1, CTSD, CYB561, DAND5, DCDC2, DCLRE1B, DCPH1,
DDAH1, DDB2, DEK, DENND1A, DENND4C, DHTKD1, DIAPH1, DIDO1, DMXL2, DNAJC1, DNAJC13, DOCK8, DSCAM, DST, DTWD1, DUSP16, DYM, DYNLL2, EDC3, EEIG2, EIF2AK3, EIF4G3, ELK4, EML5, ENOX2,
ERBB4, ERC2, ERMP1, ERO1A, ESR1, EVL, FAM193A, FAM241A, FANCI, FAR1, FARP1, FASN, FDPS, FERMT2, FGFR2, FIGN, FLNB, FLOT1, FOXM1, FUT8, G3BP2, GALNT6, GATA3, GATC, GBE1,
GFM1, GFRA1, GLCCI1, GLTP, GMDS, GNAS, GNB5, GNGT1, GOLGA3, GOLGA4, GOLGB1, GPBP1, GPC6, GPD2, GREB1, GREB1L, GRTP1, GSPT1, GULP1, H2AZ2, HEATR5A, HELLS, HIPK2, HMCN1, HNRNPK,
HNRNPR, HS2ST1, HS6ST1, HSD17B4, HSP90AA1, HSP90B1, HSPA5, HSPA8, HSPD1, HSPH1, IDI1, IER3, IGFBP5, INSIG1, INTS6, IRX2, ITPK1, JAK1, JAK2, JARID2, JMJD1C, JMY, KANSL1, KIAA0319L, KIAA1191,
KIF5B, KIFC1, KMT2A, KRIT1, KRT19, KTN1, LACTB2, LAMP2, LARGE1, LIN54, LMBR1, LNPEP, LONRF2, LPGAT1, LPIN1, LRBA, LRP1B, LTBP1, LURAP1L, LYPD6, MACROD2, MAL2, MALRD1, MAN1A2, MAP3K3,
MAP3K8, MAPK14, MAST4, MB21D2, MBOAT1, MCL1, MCM7, MDGA2, MED12L, MED13L, MED28, MEIS1, MELK, MESD, MFSD8, MGME1, MGP, MIA2, MIA3, MKI67, MLPH, MPHOSPH9, MPP2, MPRIP, MRTFB,
MSI2, MTMR6, MUSK, MYBL1, MYBL2, MYL12B, MYO5C, MYO6, MYO9A, MYOF, NAALADL2, NAV3, NBEAL1, NBPF1, NCAM2, NCAPG2, NDUFAF6, NDUFS1, NECAB1, NEO1, NFE2L1, NFX1, NMD3, NOL9, NOTCH3,
NPAS3, NPEPPS, NPY1R, NQO1, NR3C1, NRG3, NSMCE2, NT5C2, NUCB2, NUCKS1, NXNL2, OLA1, OPHN1, OSBPL8, P4HB, PAPOLA, PAPSS1, PAPSS2, PARD6B, PCDHB16, PCSK2, PFN1, PGR, PHTF1, PIK3C2A,
PIK3R1, PKIB, PKM, PKP4, PLCB1, PLCB4, PLCD3, PLCXD3, PLEKHA5, PLXDC2, POLA1, POTEF, PPFIBP1, PPM1E, PPM1H, PPP1R12B, PPP2R2A, PPP2R5A, PREX1, PRKCA, PRLR, PRSS23, PRXL2A, PSMA4, PSMA7,
PTDSS1, PTPN21, PTPRD, PTPRK, PTTG1IP, QRICH1, RAB11FIP1, RAB11FIP3, RAB31, RABEP1, RABGAP1L, RAD51B, RANBP2, RASSF8, RBBP6, RBBP7, RBM33, RBM39, RBM47, RDX, REEP5, REPS1, RERG, RET, RETREG1,
RGS6, RHOBTB3, RIC1, RMND1, ROCK2, RPL7L1, RSL24D1, S100PBP, SAMD12, SAMD8, SARS2, SBF2, SCAF11, SCARB2, SDK1, SEC63, SECISBP2L, SESN1, SET, SFTPA2, SFXN1, SFXN2, SFXN5, SGCG, SH3D19,
SHLD1, SIAH2, SIGIRR, SIPA1L1, SKI, SLC12A2, SLC19A2, SLC1A1, SLC25A13, SLC25A29, SLC26A2, SLC38A1, SLC38A2, SLC39A6, SLC39A7, SLC39A8, SLC6A14, SLC7A2, SMC6, SMG6, SMIM14, SMYD3, SPDEF, SPICE1, SPIRE1,
SPOP, SPTBN1, SPTSSB, SQLE, SS18, SSH1, ST6GALNAC2, ST8SIA6, STARD13, STC1, STC2, STRN3, STT3B, SUFU, SULT2B1, SVIL, SYNE2, SYT1, SYTL2, TAF1, TANC1, TAPBP, TASOR, TBC1D9, TBC1D9B,
TBCK, TBL1X, TBX2, TCF12, TENM3, TET2, TEX14, THSD4, TIAM1, TM9SF3, TMBIM6, TMED8, TMEM164, TMEM64, TMPO, TMPRSS4, TMTC2, TMTC3, TNFRSF11B, TNRC6C, TOM1L1, TOM1L2, TOMM70, TOP2A, TOPBP1,
TPD52L1, TPR, TRAFD1, TRERF1, TRIM37, TRIP12, TRPS1, TTC27, TTC39A, TUBA1B, TXNRD1, TYK2, UBA5, UBL4A, UBXN4, UGCG, UGDH, ULK4, UQCRC2, USP32, UST, UXS1, VDAC1, VIRMA, VPS13B,
VPS45, VPS8, WASHC4, WBP11, WDR4, WNK1, XBP1, XRCC5, YPEL3, YWHAB, ZCCHC8, ZFC3H1, ZFR, ZHX2, ZMYM2, ZNF106, ZNF236, ZNF251, ZNF367, ZNF398, ZNF652, ZNF791, ZZEF1

Down-regulated or lower (500):
RPS16 STAT1 SCARB1 RAP1B AUTS2 GLG1 EEIG1 TPT1 ATG7 LAPTM4A ARSG FMN1 UBE2E1 SSR4 NRIP1 HSF1 APBB2 RPS7 BMP7 APOD HS3ST3A1 ZMIZ1 RALY XIAP CPA6
RORA HDHD3 CKAP2 TPD52 RPS2 TANC2 TRAP1 LRPPRC WWP2 SHISA9 EXD3 CLDN3 MAVS RBM8A MRTFA MASTL NUMB CAMK2G PFKL SLC35E1 MREG BCAS1 CENPP RPL31 HDGFL3
SACK1H CMIP VSIG10 MAML3 RPLP1 CACNG4 OST4 LDLR LARP1 ASAP1 EYA2 RACK1 RPL32 MRC2 SPNS1 HEATR5B TRAPPC9 CYRIB SACK1B DAAM1 PACSIN2 BLTP2 TMEM150C ATP6V0E1 PSMD12
PBX3 TOMM20 MEF2A RPL29 AGAP3 RPS19 KAZN PPP2R1A HNRNPC HS6ST3 UBE2D3 SYAP1 PARD3 EIF3B COL5A1 BCAS2 PCDH7 ACAP2 RPL3 ZC3H13 PPP1CA RPL7A ECE1 BSG APPBP2
ATIC SMARCC1 S100A10 MAP7 CHN1 TPBG GPATCH8 TMSB10 TRA2A RPS25 PPDPF CAPZA1 PPCDC CFDP1 SIPA1L3 CCSER1 ANO10 NCOR1 SLC19A1 XYLT1 PUS7 RYK LDLRAD4 CSNK2A2 RPL14
ZRANB3 SIDT1 PACS2 HUWE1 RIN2 APP DIP2B JPT1 ENOSF1 HIF1A SLX4IP ZC3HAV1 HEATR1 NMRAL1 NUDCD3 GAPDH RPS14 FBXL20 AGAP1 ZNF146 KIF3B GSE1 ITGB6 FAM234A ABR
KRT18 HSPB1 UBA52 RPS3 PTPRA ARHGAP17 CAMKMT INPP4B RABGAP1 PDS5A CARM1 PIEZO1 RAD9A CAMK1D PRPF6 SYMPK SLC30A5 BZW2 RPL37 DTNA BCR TRPM4 SOX4 ZNF609 PPM1D
SHLD2 RPL36 ESD VCL CCNI RPL10A UNC45A SRPK1 CELSR1 LDHA RAB2A HSDL2 SYT12 ASAP2 CBFB TACC1 RPL36A UGGT2 GTF3C1 MLXIP ZNRF3 SERINC5 PIP4K2A ACBD6 SIL1
PMEPA1 DSPP STK39 KRT80 ARID1B PARN RAB5A NKAIN1 ZMYND8 TMSB4X RPS17 PPP2R2D RNF24 ADNP PPP2R5C MTSS1 RPL34 ANKLE2 MYO1B PDXK CPSF2 UBC CALM2 RPL35 MAPK1IP1L
TAF3 SMG1 RPL13A DNM2 FAF1 UNKL FNBP4 DLC1 FLNA EIF4A1 ASCC2 NHP2 RMND5B RPS24 GOLIM4 TPM4 VDAC2 MAP4K4 HOMER2 USP9X IDH2 CADPS2 PUM1 KIAA1671 CPSF1
PRKDC EIF4B MARVELD2 MED13 TXN2 SRSF4 BBX PPP1R2 KCTD3 HSP90AB1 DPH6 SUSD6 PRPF40A MRPL13 HECTD1 WDR1 EIF2AK2 PIBF1 SENP6 FBXL17 CHD9 MYO15B DLG5 KMT2C DLG1
SCAF8 NCOA3 ZKSCAN1 FOXK2 RPS9 RHPN2 SCUBE2 PSMD5 DNAJC5 PFDN4 FGF12 ETFA B4GALT1 NCOA2 TXNIP FAM222B MAP3K1 TAF15 UBA1 PTGES3 FAM120A MIS18BP1 SASH1 MYO10 FXYD3
CABLES1 SOS1 CYBA RSBN1L STK4 MARK3 EXOC4 SELENOI PCBD2 EIF3H EMP2 SPG7 ATP9A TBL1XR1 SMAD3 NHS TUFM TOP1 EHBP1 RPS8 ANXA2 CD81 RPS28 RERE RPL15
TAB2 SPECC1 FKBP3 TBC1D5 MTCL2 ZZZ3 KDM5B DAD1 FANCC NEBL KHDRBS1 LRIF1 RPL12 BCL7C PCSK6 SKIL PICALM RPS18 RUNX1 WDPCP CAPZB TM7SF2 SRGAP2 GNB1 NFAT5
GRB2 EPPK1 CCDC57 CFAP44 MAGI3 NLN DIAPH2 MTA3 UBAP2 LITAF H1-10 ANKRD11 DYNC1H1 PHIP PRDX5 TFF3 SUMF1 NLK PIGL SLC7A1 PTPN3 ZDHHC20 AQR YWHAZ RTN4
IMMP2L RPS29 NECTIN2 MTCH2 TATDN1 LRSAM1 SPINT1 STK38 OGDH MAGED2 ULK1 VAV2 PAWR ESYT2 EPN2 PFKFB3 TCF25 LOC102724023 ASH1L BTN3A3 FOXO1 USP3 FGD4 BAZ1A DPP8
TFF1 RPL30 RPS12 PRKAR2A TFDP2 CST3 SEMA3C GRAMD1A RPS5 ZCCHC7 R3HDM2 BTBD7 EP400 YAP1 GNA14 RPS27A TP53 TSC22D1 KIAA1217 NUP153 NAA25 MZT2B SMURF1 ELF2 ECPAS
AKAP13 UBE2H NR2F2 UNK YWHAE GSK3B BTBD1 SCAI HYCC2 ATXN7 WWOX CD151 NPDC1 LPCAT1 BICDL1 KCTD13 ZFHX3 AGO2 RPL35A BIRC6 ARPC1B PRRC2B EZH2 GABPB2 DSG2
RPL7 RPL19 RAB7A RANBP17 GIPC1 SLC4A7 HNRNPH1 RPLP2 ENO1 PRR11 ABHD2 RSF1 ZNF217 N4BP3 ILF3 PPM1G RPL28 GTF2IRD1 PABPC1 GATAD2A TNFRSF21 GATAD2B TUG1 LATS2 STRBP
ARL15 IGF1R PDE7A RPL37A RPS11 RPL18A RPL18 SPRED2 LRIG1 GRHL2 RPSA FBXL18 LUC7L TMEM205 RPL38 ACTG1 NIBAN2 EEF2 UBE4B RBBP4 KDM2A NEMF RPL4 ZNF638 PPP6R3
